Organism: Homo sapiens
Source: CM4AI KOLF21J CRISPRi Gene Perturbation Atlas, Harmonizome

Up-regulated genes (230):
ABCA12, ABCF3, ABCG4, ACKR5, ADAT3, AGXT2, AIPL1, AKR1B15, AMH, ANGPTL8, ANKK1, AP1S2, APBA1, ASTL, ATP13A2, BCL2L15, BGN, BIN2, BNIP3, BOLL, C1GALT1C1L, C1QTNF9B, C22orf42, C9orf50, CALML5,
CARNS1, CBLN3, CCSER2, CD3G, CD80, CDC34, CDHR5, CEACAM16, CEACAM21, CFAP45, CHRFAM7A, CKM, CLDN14, COL20A1, COL6A5, COL6A6, COLEC10, COX7A1, CPAMD8, CRADD, CRH, CRYGA, CTSF, CXCL1, CXorf65,
CYP2U1, DCT, DDX4, DLK2, DMRTC1B, DSG3, EFNA5, ELOVL7, ENPP7, ENTPD8, EPHA10, ERVW-1, EVPLL, FAM90A12, FAM9C, FGR, FHIP2B, FNDC8, FYB1, GALR3, GDI2, GFAP, GJB1, GLUD2, GMCL1,
GOLGA8T, GPR22, GRAP2, GRIA2, GYPB, HAPLN2, HBA2, HHATL, HMGCLL1, HTR1F, IAPP, ICAM2, IGFBP7, IGSF22, IL31RA, INO80D, ISCA1, ITIH3, ITM2B, KCNIP3, KCNJ4, KHDRBS3, KIAA1755, KIF13B, KLHL1,
LCN12, LECT2, LHX2, LIMK1, LORICRIN, LPAR5, LPO, LRR1, LRRC66, LRRC71, LTB4R, LYVE1, MAEL, MAGEA12, MAP3K19, MATCAP2, MDGA2, MED25, MESP1, MINDY4B, MMP21, MMP3, MOGAT1, MYO1G, MYOM2,
MYRF, NEURL3, NFILZ, NIPAL4, NLRP3, NMUR1, NSD1, NWD2, ODAPH, OGFRL1, OOSP3, OR11A1, OR14J1, OR2AG1, OR51M1, OR56B2, OSTN, OVOL3, P2RY6, PAMR1, PAX7, PCDH12, PDE5A, PDE6C, PHF1,
PID1, PIK3C2G, PIWIL1, PJVK, PLA2G4E, PLEKHG3, PLGLB1, PLIN1, PLK1, PPP1R2B, PRDX2, PRH2, PRPH2, PRTN3, PRUNE1, PTGR2, PTTG1IP, RBM33, RCC1, RHEX, RHOJ, RNASE9, RNF19B, ROPN1B, RSPH10B2,
RTN4IP1, RTN4RL1, RWDD3, S100A1, SAA1, SBK3, SCAF1, SCN10A, SEMA4G, SF3A3, SFTPB, SIGLEC11, SIGLEC15, SLC17A8, SLC22A7, SLC28A2, SLC38A3, SLC4A9, SLC71A1, SMCO1, SPDYC, SPDYE2B, SRGN, SSX3, STAB1,
STPG3, STRA8, STRIT1, STXBP6, TBX19, TCHH, THBD, TMEM138, TMEM25, TMEM271, TMOD4, TNNI1, TOMM20L, TREML1, TREML2, UTS2R, VN1R1, VWA3A, WIPI2, WNT3A, WWP1, ZNF132, ZNF37A, ZNF408, ZNF441,
ZNF503, ZNF541, ZNF575, ZNF780A, ZNF830

Silenced gene: ABRAXAS1
